# CPC006 HA1E 24H-bms-536924-11.1

Organism: Homo sapiens
Source: Enrichr library LINCS L1000 Chem Pert
Set type: genes differentially expressed after treatment with a drug or compound
Resource: https://clue.io/

Up-regulated or higher (174):
IL5RA, CDH3, NPHP4, PTGS2, AKR1C3, P2RY14, CRK, ADAP1, NPTN, GCLC, IGHMBP2, NPAS2, HUNK, ITCH, OSBPL7, AGO2, NRXN3, DHRS7, LOC145678, KRT5, VHL, SULT1E1, CA3, ACSF2, NOP14-AS1,
PLA2G2E, DCSTAMP, ACD, CRYGC, TCP10L, PRR14, TJAP1, GGCX, NR4A3, ATP6V0A1, KLHL27, IPPK, ITGA2B, CALCRL, KCNK7, KLHL9, ARID5B, DAPK1, ITGB5, OGT, DCAF11, IGKC, ALDH18A1, CRYGB, TAOK1,
IFNGR1, IDH2, PTMA, TM6SF1, HTR5A, PPIA, MPP3, HMX1, MARS1, HMBS, TMEM97, ZNF451, LHCGR, NPAS1, GTF2H2B, MLN, ZNF493, DDB1, INPP5D, TAPBPL, ARSD, MTHFR, HMOX1, HHLA1, COX7A2,
MPZL1, HUS1, TG, ABI2, TCF12, PTPN13, IL13RA1, TBC1D1, ESM1, TCTN3, FZD9, NOX1, NCR1, KDM4A, RAB3GAP1, INHBE, SYK, QKI, CXCR5, YME1L1, KCNC3, IQCK, ARMC6, CYP2E1, CXCR4,
ZNF768, TXNRD1, KCNJ5, ITGBL1, IFT81, PID1, DNAH6, PSMF1, FFAR2, ULBP1, ADSL, TADA3, FOXI1, P2RY2, ZBTB24, PPP1R15A, OR10J1, COPS7B, INTS9, INPP5B, POLR2I, GOLT1B, HSPA13, AP2B1, CALU,
NR4A2, KRT31, SYTL2, HDGFL3, ZFAND5, FAM182B, PGGT1B, BTF3P11, ENDOU, APOBEC3G, RFC5, PLXNB2, ITPR1, COPS8, SPAG7, CNPPD1, WSB1, TGM3, CLDND1, KCNA5, TAX1BP1, ABCE1, PRAMEF11, DUSP7, XBP1,
LAP3, BNIP3, HSPG2, CDC25C, KCND3, PPM1G, PPP3R1, TAF6, CNPY3, GAL, ITGA4, RELB, IFI44L, TLR5, CPOX, SYNRG, PRDM4, COX7B, DLGAP2, IPO7, NTRK2, RBKS, CYP1A2, IL12A

Down-regulated or lower (140):
COL8A1 ABCC6 FGF5 APC2 BBS4 GDI2 HAGH PTK2B FXYD5 SLC25A5 DEPDC5 FAM149B1 CDH17 RRP8 GATA3 HADHB DYNLT1 DICER1 EXT2 ZNF839 ACRV1 LDAH HLA-DMA ACSBG1 LINC01565
LOC220594 CLOCK EPS8L2 HMGCS1 RIDA GZMA GRN DPP6 GNB5 NSD2 ESS2 GAS7 EDA CPNE6 ZPBP CD69 DSCR4 CRIM1 CHMP6 CCL5 ARID4A DHDDS CHL1 CA12 PLEKHJ1
EPOR IKBKB GGA1 RNH1 CEP131 BBS1 EGFL6 CLPP NOP14-AS1 ADSS2 HEBP2 CHST3 DPH2 CCT8 DCK B4GALT7 AMACR CPNE3 CDK19 CPN2 SPX ZRSR2 NCK2 AIMP2 CHI3L2
AHNAK MICALL1 FOXO1 ADCY2 ARL4C BTC FAHD2A DOK4 FUS CPS1 RTN2 GYS1 PPP1R17 ARRB2 PTPN1 GCNT3 UBE3B ABCG4 HLA-DRA CYP2A6 HFE UBE3C HCN2 PVRIG BEX4
ZDHHC6 CPS1-IT1 POLR1HASP ASAP3 DRAM1 SSBP2 CCDC186 REX1BD EHMT1 PRB1 BIRC7 PRKACA APOC2 C10orf95 NAXD KLHL21 ESRRA FPGT GADD45B ANKRA2 BLCAP SH3BP5 ZSCAN2 DHRS2 BZW1
CYP20A1 BLVRA DNAAF2 ZNHIT1 DUS2 EIF5B TRIM2 FGFR2 ARHGAP28 MSH6 ARF1 YJU2 ANXA11 CIB2 CEP83
